CPC013 VCAP 6H-BRD-K06765193-10.0
Homo sapiens, Enrichr library LINCS L1000 Chem Pert

Set type: genes differentially expressed after treatment with a drug or compound
Resource: https://clue.io/

Up-regulated or higher (93):
- RPL18 (ribosomal protein L18)
- SLC22A1 (solute carrier family 22 member 1)
- HSP90B1 (heat shock protein 90 beta family member 1)
- PLXDC1 (plexin domain containing 1)
- ERGIC3 (ERGIC and golgi 3)
- KLHL21 (kelch like family member 21)
- FOXC2 (forkhead box C2)
- ANKRD12 (ankyrin repeat domain 12)
- ERLIN1 (ER lipid raft associated 1)
- SIKE1 (suppressor of IKBKE 1)
- DTL (denticleless E3 ubiquitin protein ligase adapter)
- LOXL1 (lysyl oxidase like 1)
- CLN3 (CLN3 lysosomal/endosomal transmembrane protein, battenin)
- ARIH1 (ariadne RBR E3 ubiquitin protein ligase 1)
- CRTC3 (CREB regulated transcription coactivator 3)
- CD81 (CD81 molecule)
- PTK2B (protein tyrosine kinase 2 beta)
- ARHGAP28 (Rho GTPase activating protein 28)
- RNASEH2A (ribonuclease H2 subunit A)
- CASKIN2 (CASK interacting protein 2)
- DERA (deoxyribose-phosphate aldolase)
- SYNGR3 (synaptogyrin 3)
- SPINK2 (serine peptidase inhibitor Kazal type 2)
- DDX18 (DEAD-box helicase 18)
- AAK1 (AP2 associated kinase 1)
- RFPL2 (ret finger protein like 2)
- ADH5 (alcohol dehydrogenase 5 (class III), chi polypeptide)
- SLC30A10 (solute carrier family 30 member 10)
- AMZ2 (archaelysin family metallopeptidase 2)
- EDEM3 (ER degradation enhancing alpha-mannosidase like protein 3)
- PCDH1 (protocadherin 1)
- ZNF586 (zinc finger protein 586)
- C5 (complement C5)
- NRP2 (neuropilin 2)
- ALDH18A1 (aldehyde dehydrogenase 18 family member A1)
- EP300 (EP300 lysine acetyltransferase)
- LYRM1 (LYR motif containing 1)
- MELK (maternal embryonic leucine zipper kinase)
- AGFG2 (ArfGAP with FG repeats 2)
- PRX (periaxin)
- ABCA1 (ATP binding cassette subfamily A member 1)
- ANP32E (acidic nuclear phosphoprotein 32 family member E)
- SLC3A2 (solute carrier family 3 member 2)
- PLP1 (proteolipid protein 1)
- EDA2R (ectodysplasin A2 receptor)
- SRC (SRC proto-oncogene, non-receptor tyrosine kinase)
- IGHM (immunoglobulin heavy constant mu)
- ACTL7A (actin like 7A)
- SOD2 (superoxide dismutase 2)
- PLXNA1 (plexin A1)
- SQLE (squalene epoxidase)
- NREP (neuronal regeneration related protein)
- RNF34 (ring finger protein 34)
- RPL31 (ribosomal protein L31)
- ERC2 (ELKS/RAB6-interacting/CAST family member 2)
- PKP3 (plakophilin 3)
- CCL25 (C-C motif chemokine ligand 25)
- AKAP9 (A-kinase anchoring protein 9)
- SMC1A (structural maintenance of chromosomes 1A)
- CYP51A1 (cytochrome P450 family 51 subfamily A member 1)
- EIF3A (eukaryotic translation initiation factor 3 subunit A)
- APBA1 (amyloid beta precursor protein binding family A member 1)
- C6orf62 (chromosome 6 open reading frame 62)
- ALDOB (aldolase, fructose-bisphosphate B)
- TMEM258 (transmembrane protein 258)
- SRGN (serglycin)
- CLCN4 (Cl-/H+ antiporter 4)
- EPOR (erythropoietin receptor)
- SRPK3 (SRSF protein kinase 3)
- RFX1 (regulatory factor X1)
- ZSCAN32 (zinc finger and SCAN domain containing 32)
- HSPH1 (heat shock protein family H (Hsp110) member 1)
- CLEC16A (C-type lectin domain containing 16A)
- RPAP1 (RNA polymerase II associated protein 1)
- DICER1 (dicer 1, ribonuclease III)
- SERPINA6 (serpin family A member 6)
- CRY2 (cryptochrome circadian regulator 2)
- SSTR3 (somatostatin receptor 3)
- CALM3 (calmodulin 3)
- PODXL (podocalyxin like)
- APOE (apolipoprotein E)
- CTF1 (cardiotrophin 1)
- POLD4 (DNA polymerase delta 4, accessory subunit)
- INVS (inversin)
- APEH (acylaminoacyl-peptide hydrolase)
- DMWD (DM1 locus, WD repeat containing)
- CEP97 (centrosomal protein 97)
- ERG (ETS transcription factor ERG)
- CACNA1I (calcium voltage-gated channel subunit alpha1 I)
- SLC38A7 (solute carrier family 38 member 7)
- SPPL2B (signal peptide peptidase like 2B)
- PAX8 (paired box 8)
- SLC38A6 (solute carrier family 38 member 6)

Down-regulated or lower (17):
- APAF1 (apoptotic peptidase activating factor 1)
- ARL3 (ARF like GTPase 3)
- ASXL2 (ASXL transcriptional regulator 2)
- CIB2 (calcium and integrin binding family member 2)
- COPB2 (coat protein complex I subunit beta 2)
- CROCCP3 (CROCC pseudogene 3)
- EBAG9 (estrogen receptor binding site associated antigen 9)
- GPR135 (G protein-coupled receptor 135)
- IL16 (interleukin 16)
- KAZALD1 (Kazal type serine peptidase inhibitor domain 1)
- MAPKAPK2 (MAPK activated protein kinase 2)
- SMNDC1 (survival motor neuron domain containing 1)
- ZNF783 (zinc finger protein 783)
- ZNF79 (zinc finger protein 79)
- ZNHIT2 (zinc finger HIT-type containing 2)
- ZNHIT6 (zinc finger HIT-type containing 6)
- ZWILCH (zwilch kinetochore protein)
